Organism: Homo sapiens
Source: Harmonizome dataset Tahoe Therapeutics Tahoe 100M Perturbation Atlas
Set type: drug perturbation
Association: gene-drug perturbation associations by differential expression of gene following drug perturbation
Measurement: gene expression by RNA-seq

Increased expression (100):
GAPDH, HSP90B1, PKM, FOXP1, NFAT5, ADAM10, PDE4D, TJP1, HSPA5, PTMA, SCD, VCL, TMSB4X, HDAC9, SSBP2, PABPC1, EGFR, LDHA, MINDY2, ENO1, ERO1A, EZR, RBMS3, GOLGA4, ZFAND3,
EML4, PGK1, ENOX1, DSCAM, S100A6, SMYD3, LOC112694756, NBEA, RTN4, EEF2, ZNF292, CPED1, NFE2L2, B2M, PPP2R2A, SOX6, HNRNPA1, ANKRD17, CALR, SERPINB1, NPM1, NCEH1, HDLBP, MBNL1, DSTN,
EIF4A2, PCBP2, POTEF, IMMP2L, KMT2E, AHNAK, RBM39, TGFBR3, STAT1, ROCK1, GSK3B, LPP, HSPA9, NUP58, PRRC2C, NBAS, PDIA3, TTC3, DUSP4, DLG1, PTPRG, ZMYND8, ANK2, B3GALT1, FNDC3B,
PARD3, UBR5, MLIP, ANKRD11, TCF7L2, NFIA, EIF1, ECT2, DPYD, EXOC6B, PFN1, ZBTB20, KDM3A, NAP1L1, RBPJ, ARIH1, ITGB1, ZEB1, SQSTM1, RNF145, USP34, TCF12, TXNRD1, NAMPT, CTNNA1

Decreased expression (100):
- HSP90AA1 (heat shock protein 90 alpha family class A member 1)
- HSPH1 (heat shock protein family H (Hsp110) member 1)
- BMP10 (bone morphogenetic protein 10)
- AKAP12 (A-kinase anchoring protein 12)
- NAV2 (neuron navigator 2)
- RFC3 (replication factor C subunit 3)
- MKI67 (marker of proliferation Ki-67)
- DIAPH3 (diaphanous related formin 3)
- CACYBP (calcyclin binding protein)
- SDK1 (sidekick cell adhesion molecule 1)
- PDE10A (phosphodiesterase 10A)
- FN1 (fibronectin 1)
- DNAJB1 (DnaJ heat shock protein family (Hsp40) member B1)
- CENPE (centromere protein E)
- HSPE1 (heat shock protein family E (Hsp10) member 1)
- TPT1 (tumor protein, translationally-controlled 1)
- HMGA2 (high mobility group AT-hook 2)
- DNAJA1 (DnaJ heat shock protein family (Hsp40) member A1)
- SERPINE1 (serpin family E member 1)
- FHIT (fragile histidine triad diadenosine triphosphatase)
- SLC1A3 (solute carrier family 1 member 3)
- ASPM (assembly factor for spindle microtubules)
- NAV1 (neuron navigator 1)
- UBB (ubiquitin B)
- GLIS3 (GLIS family zinc finger 3)
- GSE1 (Gse1 coiled-coil protein)
- FARP2 (FERM, ARH/RhoGEF and pleckstrin domain protein 2)
- IGF2 (insulin like growth factor 2)
- COL6A3 (collagen type VI alpha 3 chain)
- PLOD2 (procollagen-lysine,2-oxoglutarate 5-dioxygenase 2)
- SPC25 (SPC25 component of NDC80 kinetochore complex)
- H1-4 (H1.4 linker histone, cluster member)
- DCBLD2 (discoidin, CUB and LCCL domain containing 2)
- RPL34 (ribosomal protein L34)
- SCG5 (secretogranin V)
- HSPA8 (heat shock protein family A (Hsp70) member 8)
- HSPA1A (heat shock protein family A (Hsp70) member 1A)
- FRMD4A (FERM domain containing 4A)
- NSD2 (nuclear receptor binding SET domain protein 2)
- RRM2 (ribonucleotide reductase regulatory subunit M2)
- HSPD1 (heat shock protein family D (Hsp60) member 1)
- CWF19L2 (CWF19 like cell cycle control factor 2)
- SERPINB6 (serpin family B member 6)
- SACK1D (scaffolding CK1 anchoring protein D)
- CD44 (CD44 molecule (IN blood group))
- CFAP251 (cilia and flagella associated protein 251)
- MTFR1 (mitochondrial fission regulator 1)
- MAPK8 (mitogen-activated protein kinase 8)
- IRS1 (insulin receptor substrate 1)
- RCC1 (regulator of chromosome condensation 1)
- TM4SF1 (transmembrane 4 L six family member 1)
- EIF5 (eukaryotic translation initiation factor 5)
- BAG3 (BAG cochaperone 3)
- TPST1 (tyrosylprotein sulfotransferase 1)
- PTPN12 (protein tyrosine phosphatase non-receptor type 12)
- KNTC1 (kinetochore associated 1)
- EMP1 (epithelial membrane protein 1)
- HJURP (Holliday junction recognition protein)
- SAPCD2 (suppressor APC domain containing 2)
- FANCA (FA complementation group A)
- RPL28 (ribosomal protein L28)
- KLHL12 (kelch like family member 12)
- CSNK1G2 (casein kinase 1 gamma 2)
- MAGI2 (membrane associated guanylate kinase, WW and PDZ domain containing 2)
- KIF18B (kinesin family member 18B)
- UBE2E2 (ubiquitin conjugating enzyme E2 E2)
- SPARC (secreted protein acidic and cysteine rich)
- VIM (vimentin)
- ANKUB1 (ankyrin repeat and ubiquitin domain containing 1)
- EDF1 (endothelial differentiation related factor 1)
- STIL (STIL centriolar assembly protein)
- TMPO (thymopoietin)
- ABHD3 (abhydrolase domain containing 3, phospholipase)
- KNL1 (kinetochore scaffold 1)
- GRIN2A (glutamate ionotropic receptor NMDA type subunit 2A)
- SUGP2 (SURP and G-patch domain containing 2)
- MYH15 (myosin heavy chain 15)
- AUTS2 (activator of transcription and developmental regulator AUTS2)
- DST (dystonin)
- ZNF432 (zinc finger protein 432)
- APLF (aprataxin and PNKP like factor)
- TMBIM1 (transmembrane BAX inhibitor motif containing 1)
- PHLDB2 (pleckstrin homology like domain family B member 2)
- OXTR (oxytocin receptor)
- RPL27 (ribosomal protein L27)
- ZNF780B (zinc finger protein 780B)
- TRAF3 (TNF receptor associated factor 3)
- ZNF675 (zinc finger protein 675)
- JARID2 (jumonji and AT-rich interaction domain containing 2)
- KANSL1L (KAT8 regulatory NSL complex subunit 1 like)
- ADAM32 (ADAM metallopeptidase domain 32)
- FANCD2 (FA complementation group D2)
- TNRC6C (trinucleotide repeat containing adaptor 6C)
- MYOF (myoferlin)
- ZRANB3 (zinc finger RANBP2-type containing 3)
- RPL37 (ribosomal protein L37)
- SERPINE2 (serpin family E member 2)
- JPT2 (Jupiter microtubule associated homolog 2)
- STIP1 (stress induced phosphoprotein 1)
- PRKG1 (protein kinase cGMP-dependent 1)

Gene list: Infigratinib_SNU-1
Infigratinib perturbation in SNU-1 cell line (Tahoe Therapeutics)
